# Internal Exon Usage End GSE60391 2

Organism: Homo sapiens
Source: Enrichr library RNAseq Automatic GEO Signatures Human
Set type: genes differentially expressed between conditions of a GEO RNA-seq study

Up-regulated or higher (250):
ZNF644, ZNF776, SON, SMG1P2, SEMA4D, SCAF8, SLC3A2, CTCF, ZNF597, PCF11, TRMT13, FERRY3, WNK4, UBE3C, TUFT1, ZDBF2, RSRC2, TMEM87A, AQR, TSPAN6, ZNF254, LZTFL1, PRPF38B, ARRDC3, LRIF1,
CEMIP, GOLGA6L5P, PLXNA1, ZZEF1, PPP1R12A, COQ7, STAG1, RP11-449H3.3, BPTF, SRRM2, STMN4, RFPL4A, NKTR, HS6ST2, WDR47, TNFRSF10D, SPEN, DUSP8, CHD9, SLC12A7, SALL1, PLA2G4C, BDP1, PNISR, MED15,
SMC5, FOSB, KMT2E, KCNAB3, RAD51AP1, USP17L11, PPRC1, PER2, MAPK6, EP300, DDI2, COL7A1, ZNF257, BMS1P2, CDKN2B, RASD1, FLNA, CSPP1, KDM3A, VASN, PLEKHG4, ING3, MYH3, OPRD1, SREK1,
CFAP43, CCAR1, SLC36A1, DPY19L2P2, NCOA5, PPIL4, PHF6, INCENP, STX3, RIPK1, CMTM3, CCDC144BP, FAM13B, ANLN, TULP3, SKA2, DYNC1LI2, OCRL, SMG1P1, PPM1D, SCYL3, MCOLN1, ELF1, FILIP1L, ZBTB40,
ROCK1P1, RAD9B, CELSR3, CDC14A, POLR2A, ADM, CTR9, CCDC90B, KAT6A, SMAD6, MAFB, MARCHF8, ID1, ARID4B, UPP1, E2F8, NEU1, FOS, CCN2, EPC1, SMTN, CDK12, NCR3LG1, CHD2, SQSTM1,
TNXB, ZMYND11, SMG1P3, PKD1P1, BRD4, CPEB4, SRCAP, PPP1R15A, HEXIM1, MYSM1, MARVELD2, CTD-2192J16.17, SLC16A6, TRPC1, STK35, ASH1L, HR, ATF7IP, SUSD5, WASHC2A, RP11-958N24.1, SF3B1, SLC2A3P1, CCNL1, NOL8,
DHRS2, WDR81, SETX, INTS6, DNAH17, AP1G1, AL109923.1, TTN, ZCCHC14, MOK, AP5Z1, CSRNP2, ARL13B, DHX37, EIF4G3, ANKRD40, MGAT4B, TUT7, ARPC3, GCNA, PRDM2, BTAF1, ZC3H13, JMJD1C, EMILIN2,
WHAMM, PDPK2P, ZNF654, RP11-544M22.13, RABL6, DUSP1, SGK1, BMS1P1, MED13L, RFWD3, PRP4K, B4GALNT2, ABCA13, DDX18, SHCBP1, SPTY2D1, ANKIB1, ACTN2, SMCR8, SETD1A, AC096949.1, AFF4, PDPK1, ZNF430, REXO1L1P,
U2SURP, GADD45B, G3BP2, EGR1, CCNYL1, COX7C, ZHX1, ZFR, ERCC4, B4GALT5, SNAI1, SAXO2, BRPF3, LATS1, BAZ2A, AC027682.1, RBM12B, SERTAD1, SYNJ2BP, MXD1, SAR1B, KAT6B, EIF4E2, H4C8, MORC3,
FRG2B, CREBBP, TOGARAM1, KBTBD8, NCOA6, GNPTAB, ARC, SCFD1, RNF6, PLK2, NUP153, TNRC6A, FAM222A, GPATCH8, NOS3, BAZ1A, VGF, CDKN2AIP, FGFR3, FBXL3, BX004987.1, ATP13A3, KIF14, ZNF594, BCLAF1

Down-regulated or lower (250):
NEDD8, SULT1A1, NIPSNAP1, MTRNR2L8, RPS14, EEF1G, SNRPD2, INSIG1, NDUFA1, GARS1, CGA, RBFOX2, TMSB10, MRPL12, RPL30, HDHD5, ADGRB2, IDH2, ADAM15, MTRNR2L1, FAH, CRYL1, PCK2, GRB2, CXCR4,
HERC3, NDUFS5, BST2, RBL2, UBE2E2, SAMM50, LOX, ATP5MC2, PAQR8, IAH1, EIF4EBP1, RGS16, COL14A1, GNAZ, ENPP2, RPS23, SMS, PDE1B, DAP, IDI1, CDK16, RP6-24A23.6, UQCR10, PRDX5, CSNK2A1,
CCND2, TMEM255A, PDCL, ZNF185, VAT1, NMNAT2, ACOT7, PBK, LRATD1, RWDD2B, PNP, LDHA, CRMP1, AKR1B1, RETSAT, FLOT1, GSTA4, RP11-466H18.1, SHISA5, ADISSP, PGK1, AMOT, AP1S2, PYGL, CRAT,
MYOM2, IRS4, DPYSL2, TXNIP, NRGN, IGFBP5, SERPINF1, RBBP7, SCD, RPL29, TOMM7, ACTG1, ARRDC4, YIF1B, SFXN3, PDLIM1, CAPNS1, SAT1, AMBN, PSMA2, OLFM2, ERH, RPL15, INSM1, RPS4X,
STMP1, TCEAL8, APLP1, VAT1L, ADAMTS1, SELENBP1, RNF7, MAGED2, NUTF2, CCNE1, STK11, RPL7, GAMT, ABCG1, RPL37, APOBEC3C, EFEMP1, DDR1, USP22, ELAVL2, CCN3, COA1, MIF4GD, TSPO, IMP3,
NPM3, TPT1, TSPAN3, TMSB4X, SLC16A2, SNAP91, ATOX1, ASS1, RAB7A, MMD, SLC25A6, SUSD4, HILPDA, LSM4, CRABP2, RPL22, CDS2, BASP1, RACK1, PADI2, ANKS6, RPL13A, FN1, CKS2, ATP1A3,
F11R, OST4, HAPLN3, TMEM59L, PYCR1, GEMIN5, TBCA, GSTZ1, NTAQ1, HSD17B8, S100A11, LRRC20, SCN4B, PTP4A3, ATP6V1F, RRAS, LOXL1, HES4, ENO2, DCAKD, RAB5A, NKIRAS2, TMEM187, HINT1, TPI1,
TMEM9, RPS8, PPIA, MTRNR2L11, FEZ1, ARF3, HAUS4, MRPL51, TYMS, FADS2, ALDH2, NEFL, GK, TSC22D3, GLA, SLC25A29, PFN1, MYO1C, MDH2, NENF, EDEM1, RPL3, SLC25A1, S100A16, CSRP2,
CTSB, SEPTIN3, PHC2, RPL23, PPP1R14C, BAD, HMGCS1, SOD1, RPL34, CACNG7, SUMF2, GLDC, ARL2, PROCR, IGFBP2, PTGES3, IRF6, RPS18, ALKBH5, RPL7A, RAB3D, BACC1, TMEM179, PPM1J, GAPDH,
EEF1A1, RPL41, TUBA1A, SMIM20, STRA13, PARK7, AHCY, MRPL24, VDAC1, MZT2B, PDZD4, SLC39A1, MLLT11, AGPAT1, EML4, ASNS, DDIT4, TMEM109, COMT, C6orf62, CST3, DBNDD2, ALDH7A1, QPCT, TEX261

Study: GSE60391
